Organism: Homo sapiens
Source: Harmonizome dataset CMAP Signatures of Differentially Expressed Genes for Small Molecules
Set type: small molecule perturbation
Association: gene-small molecule associations by differential expression of gene following small molecule perturbation
Measurement: gene expression by microarray

Increased expression (99):
ADAMTS1, ADM, AGRN, ARC, ATF3, BIRC3, BTG2, CD59, CD69, CD83, CDKN1A, CNNM4, CXCL8, DDIT3, DNAJB1, DUSP1, DUSP2, DUSP5, DUSP8, EGR1, EGR3, EGR4, EIF1, EIF5, FADS3,
FAM53C, FCAR, FEZ1, FLT1, FOS, FOSB, FOSL1, GEM, HBEGF, HCAR3, HEXIM1, HILPDA, HMGCS1, ICAM1, IER3, IL1B, JUN, JUNB, LDLR, LRRC23, MAFB, MAFF, MAP1LC3B, MCL1, MT1E,
MT1F, MT1G, MT1H, MT1HL1, MT1M, MT1X, MT2A, NAMPT, NFIL3, NFKB2, NFKBIA, NFYA, NR4A3, PDK1, PFKFB3, PHLDA1, PHLDA2, PLIN2, PLK3, PNRC1, PPP1R15A, PTGS2, RAB13, RELB, RGS16,
RHOB, RND1, RPL13P5, SAT1, SGK1, SLC2A1, SLC2A3, SLC6A8, SLC7A11, SOCS1, SPTLC3, SQSTM1, TAT, TESPA1, TEX14, TNFAIP3, TNFAIP6, TNFSF9, TRIB1, TUBB2A, UBE2I, ZFP36, ZFYVE9, ZNF10

Decreased expression (99):
GFI1 ETAA1 STK16 TAF15 NRGN APOBEC3B NIPAL2 RAD9A ANKRD55 TAB1 LAMP5 TJP2 LIMD2 TSPOAP1 ELMO1 TUBA4B HPS4 CRYBG1 KIF4A VANGL1 TOP2A FSTL3 EMILIN2 WNT16 AMIGO2
IFI6 B3GNT1 RGL1 RWDD2A CDC7 DYNC2H1 CBX7 KIF20A PSRC1 MS4A6A FANCF WDR62 APOLD1 NUDT6 TMEM187 MANSC1 HSPA1L ZNF606 TTLL1 AMT GIMAP6 SLITRK5 TRPV1 BSPRY THBS4
CES3 KIAA0319L ADAMTS5 KLF7 ADRB2 NEIL3 DIXDC1 RCBTB1 HNRNPA3P1 QTRT1 H4C3 POLL PRAF2 PLK1 IRF8 ABCA7 H1-4 PMFBP1 HECTD3 PIK3R2 GBA1LP NINJ2 PPM1E HSPA4L CX3CR1
SLA ZCWPW1 CBFA2T3 ERI2 KIF23 FCHO1 TFEC DKK2 DEPDC1 RNF144A NPM3 SKI NFE2 CDC20 ANXA2P2 ZNF528 NAGPA DLGAP5 BAHCC1 MXD3 C5 BCCIP GIPC1 CACNA2D3

Gene list: ciclopirox-2456
